# 14d AZP

Organism: Rattus norvegicus
Source: Enrichr library TG GATES 2020
Set type: genes differentially expressed in rat or human cells and tissues after a compound
Resource: https://toxico.nibiohn.go.jp/english/

Genes (467):
Ccng1 Tsc22d1 Bbox1 Pycard Hdip1 Gid4 Rsad2 Col1a2 Tdp1 Skil Fgf1 Pla2g12a Coro2a Lyst Hyal3 Tsx Pdgfrb Trim5 Shpk Ttll7 Aldh1a7 Tnfrsf11b Adgrg2 Appbp2 Wls
Prkcb Flot2 Gtpbp4 Cd99l2 Slc43a1 C2h1orf162 Acly Usp18 Siah2 Pde7a Serpine2 Gnai3 Aldh1b1 Magi3 Anxa4 Cdk2ap2 Cyp27a1 LOC501038 Rassf4 Lcp1 Zfp207 Crem Smim22 Prkd3 Scarb2
Irf7 Sh3glb1 2610008E11Rikl Magee1 Bcor Fbxl17l1 Acyp2 Ivd Lhx2 Inmt Mrpl52 Pkib Phgdh Zfp618 Tm6sf1 Serpina7 Cebpd Plk2 Sult2b1 LOC100912602 Arhgef28 B2m Islr Dnase2b Rif1
Igf2bp3 Alox15 Rasgrp2 Ascc3 LOC102550606 Dap Acer2 Ptprc Sub1 Paqr9 Jchain Ddit3 Slc22a5 Osgin2 RT1-N3 Psat1 G6pc2 Marcks Gdf15 Lbp Plekhh1 Rarres1 Fgl2 Phlda3 Cpap
Spink1 Cxcl12 Clic2 IGHM Atp2b2 Osbpl3 Acsm3 Cyp2t1 Plaat3 Tmpo Rps27l Nap1l1 Kynu Zfp68 Jade1 Il1rn Cxcl13 Paox Spsb1 Adora2b Mysm1 Klf6 Parp9 Aoc1 Zfp758
Khdrbs3 Nr1h4 H2-q7-ps1 Alpl Gsta3 Omd Orm1 Asns Hebp2 Slc13a4 Nfkbiz Pde6d LOC102549203 Pctp Igg-2a Aen Sowahb Adgre5 Ptprm Slc44a4 RT1-CE1 Nat8f5 Aig1 GM20498 Thoc5 Ildr2
Gulo Hspa5 Stac3 Trhde Sdsl Dlgap1 Ankrd37 Srsf6 Ugt2b34l1 Slc22a8 Galk1 Aspn Hnrnpa2b1 Nipal2 Elovl5 Hao2 Ugt2b34 Slfn3 Prxl2b Jun Poglut3 Enc1 Rbpj Cxcl1 Abi3bp
Cdk14 IRGM1 Irf9 Prss23 Papss2 Akr1c3 Rcan1 Cyp4a3 DSG1A Gstm3 Tm4sf4 Dbr1 Vegfb Plin2 Plpp2 Apon Isyna1 Hacl2 Aldh2 Id4 Cd74 LOC100910973 Giot1 LOC100912167 Rnasel
Rhoc Sox4 Lgals2 Mup4l1 Pot1 Ppp1r10 C2cd2 Cyp17a1 Nox4 Sbspon Polr1b Rpa2 Ptn Nrep Obp3 Scn1b Lynx1 Rgl1 Igfbp3 Pter Cystm1 Tank Chd1l Gucy1b1 Adgre1 Rbp7
Cstb Phf19 Gjb2 Arsb Ctse Slc6a6 Tfec Atp1b1 Slc46a1 Rhof Bst2 Cimap1b Cyp3a9 LOC102554630 Decr1 Fastkd5 Rcan2 Slco1a4 Bfar Por Cdc27 Aplp1 Dusp10 Isg20 Ddx60
Mx1 Clca2 Ugt2b1 Lgsn Dhrs3 Hyls1 Sox6 Zfp958l1 Dck Cyp4v3 Eif4ebp3 Serpinh1 Atxn1l Cldn14 LOC100911030 TCPM1 Aldh1a1 Hsdl2 Ms4a6a Sult2a6 Pum1 Camk2d Aspg Cklf Trim59
Fbxo46 Rnd3 Slfn5 Coa5 Eci1 LOC102554026 Pilra Pdia4 Gstm4 Tubb5 Snapc1 Hnrnpa3 Tmem106b Asl LOC290071 Ier2 Eva1a Creld2 Xiap Hgd Vxn Gstt3 Igll2 Pmp22 Olr59
Gbp7 St6galnac4 Gucy1a1 Adamts9 Fgf21 Dhfr B3gnt2 Ca2 L3hypdh Ncald Ndufaf1 Ap3m1 Kyat1 Pcolce Cemip2 Mcf2l Kiaa0232 Syap1 P2ry14 Dact2 Rsu1 Lmo7 Rtn4 Slco1b2 Anxa1
Rad23a Zcchc12 Ap1s2 Lima1 Ppp2r2a Fmo1 App Frg1 Gcsam Fcer1g Ip6k2 Abcb1a Col5a2 Fhit Sik2 Clec9a Cpq Dtx3l Gckr Nupr1 Ptgis Adgrv1 Popdc2 Cr1l LOC100366216
Lepr Dock10 Dpysl2 Prkaca Enpp2 Irf1 Fmo5 Slc38a3 Spin2b Loxl1 Plcxd2 Rab11a Ppp2r1b Ifit3 Cyp1a1 Rab30 Dnajb6 Cdadc1 Ocrl Gucy1b2 RT1-Da Onecut1 Pcsk6 Fbxo33 Mmp2
Oas1a Fyb1 Mthfd1 Vnn1 Ccdc77 Hyou1 Apoa4 Mgarp Lrat Zfp90 Ephx1 Ptprs C18h18orf54 Fnip2 Zfp518a Slc6a9 Ccdc80 Zwint Ly86 Tbc1d8b Chpt1 Rasgef1b Comtd1 R3hdm2 Nr3c1
Ca1 Slc40a1 Bcl3 Manf Retsat Anxa3 Lox Avpr1a Paip1 Ech1 Slc4a4 Bet1 Coro1a Anxa7 Epcam Sri Akr7a3 Mcu Ptpn4 Mme Isg15 Ifrd1 Cabcoco1 Higd1a Fabp5 Hdhd3
Cers6 Bcl6b Ripk4 Gstm7 Cmtm6 Ripply1 Far1 Atp5if1 Adam15 Wwox Rras Gbp2 Slco1a6 Inhbb Nxt2 Fxr1 LOC684841 Pdgfra Saxo6 LOC102549942 Cisd2 Fubp1 Fcgr3a Zmym4 Ablim3
Socs2 Grem2 Tmem248 Fdft1 Igtp RT1-CE5 Igfbp1 Enpp3 Bmpr2 Ly6e Spon2 Sod3 Cyria Rbbp8
